Organism: Homo sapiens
Source: Enrichr library LINCS L1000 Chem Pert
Set type: genes differentially expressed after treatment with a drug or compound
Resource: https://clue.io/

Up-regulated or higher (9):
- ADH5 (alcohol dehydrogenase 5 (class III), chi polypeptide)
- APOE (apolipoprotein E)
- ARHGAP32 (Rho GTPase activating protein 32)
- CDK16 (cyclin dependent kinase 16)
- ESYT1 (extended synaptotagmin 1)
- ITGAE (integrin subunit alpha E)
- NUP188 (nucleoporin 188)
- PKIG (cAMP-dependent protein kinase inhibitor gamma)
- PPP1R17 (protein phosphatase 1 regulatory subunit 17)

Down-regulated or lower (14):
- BCAR3 (BCAR3 adaptor protein, NSP family member)
- CCR9 (C-C motif chemokine receptor 9)
- CFLAR (CASP8 and FADD like apoptosis regulator)
- CMKLR1 (chemerin chemokine-like receptor 1)
- CYLD (CYLD lysine 63 deubiquitinase)
- CYP4A11 (cytochrome P450 family 4 subfamily A member 11)
- GNAQ (G protein subunit alpha q)
- HTR5A (5-hydroxytryptamine receptor 5A)
- MTMR1 (myotubularin related protein 1)
- NCK2 (NCK adaptor protein 2)
- PAK1 (p21 (RAC1) activated kinase 1)
- PMS2P5 (PMS1 homolog 2, mismatch repair system component pseudogene 5)
- PPP2R5D (protein phosphatase 2 regulatory subunit B'delta)
- TCERG1 (transcription elongation regulator 1)

Set: CPC012 MCF7 6H-BRD-K68588778-10.0
